Gene list: CPC006 HA1E 6H-uk 356618-10.0
Species: Homo sapiens
Database: Enrichr library LINCS L1000 Chem Pert
Set type: genes differentially expressed after treatment with a drug or compound
Resource: https://clue.io/

Up-regulated or higher (37):
ABCA4, ABCC3, ADH5, ADRA1A, AKAP13, AMZ2, AP1M2, APC2, ASCL1, ASGR2, BIRC2, C19orf53, C6orf62, CACNA1G, CD320, CDC42EP1, CDK1, CEP76, CHD1L, CPD, CRELD2, EPS8, ERAL1, GRN, IL16,
MBNL2, NKAPD1, NPBWR2, PAX4, PHKA1, PLCE1, PMP22, SPICE1, TANK, TLCD3A, USP15, ZC3H7B

Down-regulated or lower (11):
- ARHGAP25 (Rho GTPase activating protein 25)
- BBIP1 (BBSome interacting protein 1)
- C11orf71 (chromosome 11 open reading frame 71)
- CACNA1I (calcium voltage-gated channel subunit alpha1 I)
- COPS7B (COP9 signalosome subunit 7B)
- CUL5 (cullin 5)
- FFAR2 (free fatty acid receptor 2)
- MNAT1 (MNAT1 component of CDK activating kinase)
- NPAS2 (neuronal PAS domain protein 2)
- RNPS1 (RNA binding protein with serine rich domain 1)
- URI1 (URI1 prefoldin like chaperone)
